Set: K562 ENMD-2076 L-TARTARIC ACID 100NM 24H
Species: Homo sapiens
Database: Enrichr library Sciplex Drug Perturbation Signatures 2025
Set type: genes differentially expressed after treatment with a drug or compound
Resource: https://jaspar.elixir.no/

Up-regulated or higher (497):
ABL1, ACADM, ACVR1, ACVR1B, AFDN, AFF1, AGAP1, AGAP3, AGPAT5, AHCYL2, AHI1, AIG1, AK1, AK4, AKAP12, AKR1A1, ALDH1A2, ANGPT1, ANK3, ANKS1A, ANKS6, ANP32A, AP1S2, AP2A2, ARFGEF2,
ARHGAP35, ARHGAP6, ARID1A, ARID1B, ARID2, ASAP1, ASCC1, ASCC3, ATAD2, ATM, ATP11B, ATP11C, ATP1B3, ATXN2, ATXN3, ATXN7, AUNIP, BBX, BCAT1, BCL2L1, BCL7A, BICD1, BICRAL, BID, BIRC6,
BMP2K, BMPR2, BNIP2, BRD4, BRIP1, BTBD2, BTNL9, CALN1, CALU, CAMKMT, CARD8, CASK, CASP8AP2, CC2D1A, CCAR1, CCDC6, CCNY, CD53, CDC123, CDC27, CDK12, CDK19, CELF1, CEP152, CEP170,
CEP295, CEP350, CEP83, CFH, CFLAR, CHCHD3, CKAP5, CLCN3, CNPY2, CNTNAP2, COP1, CORO1C, COX7A2L, CPEB3, CPEB4, CPED1, CREB3L2, CREM, CSNK1G3, CSPP1, CTDSPL, CTNNA1, CUL1, CUL4A, CUX1,
DCAF6, DCAKD, DCBLD2, DCP2, DENND1B, DFFA, DIAPH1, DIMT1, DIP2A, DLG1, DNAJB14, DNAJC1, DNM1L, DOCK9, DPP8, DYM, DYNC1LI2, EFCAB10, EHBP1, EIF3D, EIF3H, EIF4ENIF1, EIF4G3, ELF2, EMSY,
ERC1, ERI1, ESYT2, ETF1, EVI5, EXPH5, FAF2, FAM117A, FAM120B, FAM13B, FAM168B, FAM193B, FAM222B, FAR1, FASTKD1, FBXL17, FBXO31, FBXO34, FBXW7, FCHSD2, FLNB, FLOT1, FNBP1, FOXN2, FRYL,
G3BP2, GAB2, GABRG3, GALNT5, GATA2, GATAD2B, GIPR, GLYR1, GNAQ, GNGT1, GPC5, GRB10, GSE1, GSK3B, GTF2I, GULP1, GUSB, H2BC15, HAT1, HBE1, HEATR1, HNRNPC, HP1BP3, HSDL2, IGF2BP3,
IL6ST, INTS6L, INVS, IPPK, IQGAP2, ISG20L2, ITGA2B, IWS1, JARID2, JMJD1C, KAZN, KBTBD2, KDM2A, KDM4B, KDM5B, KDM6A, KIAA0232, KIAA0586, KIAA1328, KIAA1958, KIF13A, KLHDC10, KMT2C, KMT2E, KNL1,
KPNA6, KPNB1, LAMB1, LARP4B, LCORL, LDHA, LIMD1, LIN28B, LMBR1, LMTK2, LPIN2, LRRC7, LSR, LYN, MACROD1, MAML2, MAN1A1, MANBA, MAP2K5, MAP4, MAPKAPK2, MAPRE2, MARK2, MARK4, MBD5,
MBNL1, MBOAT1, MBTD1, MCUR1, MDC1, MED13, MEIS2, MGAT5, MIMS1, MLXIP, MLXIPL, MOSMO, MPG, MRTFA, MSI2, MSR1, MTO1, MYO19, MYOM1, MZF1, N4BP2L2, NAPEPLD, NASP, NAV1, NBEAL1,
NCAPG2, NCEH1, NCKAP1, NCOA1, NDRG3, NEBL, NEDD4L, NEK7, NFATC2IP, NFATC3, NIPBL, NKTR, NQO2, NR6A1, NSMAF, NUFIP2, NUP153, NUP160, NUP214, NUP88, OIP5, OSBPL8, OSBPL9, P4HA1, PABIR2,
PALS1, PAPOLA, PARD3B, PAXIP1, PCDH9, PCSK6, PDE11A, PDE7A, PDLIM5, PEX14, PHACTR4, PHF20, PHF21A, PHGDH, PHIP, PHLPP1, PHTF2, PI4KA, PIF1, PIGN, PIGU, PIK3C3, PIK3R1, PLA2G12A, PLEKHA5,
PLIN2, PMEPA1, PMS1, PPARD, PPHLN1, PPM1E, PPP1R12B, PPP1R16B, PPP1R9B, PPP3CA, PPP3CC, PRIM2, PRKAA1, PRKACB, PRKAR2B, PRKCA, PRKCQ, PRKX, PROS1, PRP4K, PRPF8, PSMD12, PSMD14, PSMD5, PTBP3,
PTGES2, PTPRJ, PUM1, PUS7, RAB11FIP3, RAB1A, RAB27B, RAB28, RAB3GAP1, RAB7A, RACGAP1, RAD9A, RALA, RANBP9, RAP1B, RBBP6, RBFOX2, RBM14-RBM4, RC3H1, RCC1, REEP3, RERE, REV3L, RFX1, RLF,
RNF168, RNF216, RNF24, ROBO2, RORA, RRP1B, RRP36, RSRP1, RTN4, SAMD4B, SATB2, SCAF11, SCN9A, SELENOI, SENP6, SEPTIN6, SERPINA2, SGMS1, SH3GL1, SHQ1, SIK3, SIN3A, SIRAL1, SLC11A2, SLC13A3,
SLC25A2, SLC2A1, SLC2A13, SLC30A7, SLC31A1, SLC38A2, SLC40A1, SLTM, SMAD2, SMAD6, SMARCA5, SMG1, SNRNP200, SNX6, SOS1, SP3, SPATS2, SPC25, SRBD1, SRMS, SRPK1, SSBP2, SSBP3, SSH2, ST3GAL2,
ST3GAL3, ST8SIA6, STK38, STRBP, STRIP1, SUSD1, SYNGAP1, TANK, TBC1D5, TBCK, TCF20, TCF7L2, TET2, TET3, TFRC, TGFB1, THRAP3, TIAM2, TMEM131, TMOD1, TMPO, TNFAIP8, TNRC18, TNRC6B, TOP1,
TOP3B, TOR1A, TOX4, TP63, TPST2, TRAP1, TRAPPC9, TRIM37, TRIP11, TRIR, TRPM7, TRPS1, TSLIG3B, TTBK2, TTC13, TTC28, TTI1, TUSC3, TUT4, TXNDC12, UBAP2, UBE2B, UBE2D2, UBE2D3, UBE2K,
UBE2Q2, UBE2R2, UBE3C, UBE4B, UBXN7, UEVLD, UFD1, UNC13D, USP6NL, USP9X, UTRN, VDAC2, VKORC1L1, VMP1, VPS53, VWA8, WAC, WASL, WDR37, WNT5B, WT1, XKR3, XPO5, XPO6, XPO7,
XRRA1, YPEL1, YWHAE, YWHAG, ZBTB4, ZBTB44, ZC3H15, ZCCHC7, ZCCHC8, ZDHHC17, ZER1, ZFC3H1, ZKSCAN1, ZKSCAN5, ZMIZ1, ZMYM4, ZNF124, ZNF292, ZNF395, ZNF432, ZNF586, ZNF846

Down-regulated or lower (498):
THEM4 GPATCH4 RPS5 UBL4A FAF1 FTL CWC27 XRCC5 SLC1A5 SETD5 CDC42BPB NAP1L1 HSP90AA1 BRWD1 XRCC2 SEPTIN9 USP32 ATP6V0A2 HNRNPU VIM TOP3A VCP MACF1 TMEM209 ATG7
PRKDC DLG5 RPL3 DHRS3 PPM1G LPCAT3 TRAPPC8 UNC45A ZBTB43 LAMA5 TUBGCP4 IRF2BP2 FGD6 RPS3 RNF40 KHSRP LOC112694756 RPL12 TKT CANX POU2F1 SEPTIN11 CAPRIN1 STAG2 HSP90B1
NUMB GFPT1 YEATS2 NUDT3 FAM13A PHKB WDR82 TACC3 COASY RBM19 OGT SHLD1 CNN2 SRRM1 NAPG WDR33 TEAD1 SLC35D4 ADAMTS3 NDUFS4 ELOVL6 ST6GAL1 ENOX2 DYNC1H1 SLMAP
PTMA RPS8 USP15 TMSB10 MLLT10 LRRFIP1 RANBP1 CMPK1 PPP2R2A SMC1A KRT8 EXT1 GSTP1 EHBP1L1 QKI MARCHF6 TGFBR3 RPS16 DSG2 SLC2A3 SLC20A2 SCARB2 CNOT10 AK2 WTAP
SUPT3H TIMP1 HS3ST3A1 RREB1 RANBP2 TOP2A ARB2A TALDO1 YARS1 MEF2C VGLL4 PBRM1 TAF15 SLC25A42 ABCC4 FBXL13 SEL1L3 TXNIP ASPM PCNP TADA3 CLASRP EPRS1 BSG ADGRB3
MSMO1 TGOLN2 VPS41 FHIT EIF2A PDIA3 FBXW8 S100PBP ADIPOR2 GSTO1 ENOSF1 PRKCSH INSIG1 PDCD11 HNRNPR PPT1 MARCHF7 COX6C DNA2 CRKL SRGN ATP5MG ARHGAP21 HMGA1 USP3
CLASP2 ANTXR2 ATF5 MARCHF3 TOM1L1 HECTD4 RPL19 SLC10A7 PPIB TMX2 CEP57L1 TAC4 ADAMTS14 TMBIM6 METAP1 HIPK2 NAA50 TENT2 NLRP1 RPLP0 HOMER1 STXBP4 MBD4 SNTB2 GPHN
EIF3I BACH2 HSF1 TPR MECP2 FAM3C PRKRA GAPDH DLGAP3 CPPED1 ABCC1 ICE1 PRKCB TAF1 SYNCRIP YME1L1 MDH2 PLEKHM2 PACS1 DAND5 ANAPC5 CEBPZ OSBPL3 CCDC14 TTC17
YDJC BABAM2 HSPB1 MDN1 HSPA9 TM2D1 SMC5 FAU NDUFS6 RPS4X MED12 ACTN4 IQGAP1 SPIDR AAK1 THADA CDC14A TFPI RAB33B EIF3K LRRC8B SMURF1 MORF4L2 SERF2 SUCLG2
DLK1 RPL15 TMEM131L STT3A OTUD5 CALR ZFAND6 UBR4 ELOVL5 ORC3 SAMSN1 BCAT2 ZNF655 BUB1B NFATC2 MRPL37 NCAPD3 CENPP SBNO1 KMT2A HBA1 PSMA1 DNAJC9 CCDC91 UBC
F2RL3 NVL YTHDC2 OPA3 NBAS NCOA4 DYRK1A CMTM4 RPS23 ITGA5 HERC2 EIF4B NSD2 DHCR7 HIBADH CEP104 TPM3 TBL1XR1 PRKAR1B FLNC PRRC2C RALGAPA1 CMIP COX4I1 SLC6A6
FNDC3B CHST11 CLIP1 MDM2 TRIP12 MRPS18B AFG3L2 NFX1 PTPN1 EIF2B3 DCAF1 TUBB CHD4 RANBP10 CDH12 SNRPD2 CMSS1 UCK2 FTH1 CHML SSR3 PPP2R5C DDX52 KIF2A PCSK7
HLCS ZNF121 TEX15 RRAS2 RPL18 MKNK2 MCU XRCC6 ACSM3 ZC3H3 PABPC1 CCT8 SNX13 BMAL2 HNRNPD NCOR1 DARS1 MOB1A HIC2 EPB41L2 MTX2 KCMF1 TFCP2 TOPBP1 FBXO46
ECPAS COMMD10 FER DSTYK MIGA2 CCDC88A TRIM33 ANXA7 RRP12 SMYD3 SLC25A37 RNASE3 LARS1 RO60 ANO10 TET1 USO1 FXR1 ZEB2 TMEM116 FOXK2 SCD HELZ IMMP2L EEA1
PRMT5 PNKD CYCS KIF5B OGDH LARP1B FBL EIPR1 PROC ADD1 KDM3B LRPAP1 NUP133 TTC3 RPLP2 TCF3 DDX39B LRCH3 PRDX5 BTRC SFPQ ENO1 AP3M1 NAA25 LBR
ABL2 PTBP2 RPLP1 PDIA5 SLC25A21 RPL5 CCDC47 SND1 SEMA4B UBA6 SAR1A RPS19 CDK6 GIGYF2 DLGAP4 NF1 PPP6R3 EXOC4 SCFD2 FNBP4 GOLGA2 IGF2BP2 RBL1 GBE1 SLC25A3
DNAJC5 XPOT RBM10 MUSK USP53 LAPTM5 BAZ1A AP3B1 OLA1 BCOR VCL SLC39A11 NOP58 GMPR DKC1 NARS1 RPSA TMEM59 WASF2 TASOR ARL15 BHLHE40 PSTPIP2 GTF2IRD1 RHCE
CNOT6L ZMYND8 DCHS2 ZRANB3 SPG11 EPHB6 MOB3B NR2C2 MAPK1 SFTPA2 STK24 CR1L NRDC DNPEP TCF25 MYO1D ATP2A2 MTHFR SUPT6H TMC6 SLC71A2 PSME4 FGGY KAT6B TRMU
MZT2B EZR RARS1 NMU EFTUD2 MTCL2 KCNK1 PPM1H FDFT1 SF3A3 ATF7IP2 GLG1 CLEC16A MYO18B KDM5A KHDC4 BAZ1B EXT2 SLC35F2 ATF7IP NDUFAF6 CUL4B CDC42BPA ATP5F1B PDE4D
RBL2 P4HB BRAF CDC42SE2 GALNT2 AKAP11 UBE2V2 VPS13A RAP1GDS1 AGPAT3 LDLR SMIM44 PKP4 PDXK ACACA EIF4G1 MFN2 PA2G4 PSMD2 ATIC GOLGA4 MRPS25 HSPA5
